Gene list: Public homologous entries databases ontology, PMC3207994 (Table1)
Species: Homo sapiens
Database: Enrichr library Table Mining of CRISPR Studies
Study: PMC3207994
Set type: hits from tables of published CRISPR screens

Genes (33):
RPL9, NGLY1, PLBD2, WNK3, IBP, IVNS1ABP, G6PD, GRPEL1, NDFIP1, COX4I1, RPL30, RGS7, RBFOX2, APOBEC3A, RPL23A, RPL27A, CYTH2, ACACA, RPS11, RPS3, EEF1A1, INHBA, PAX1, BTG1, NDUFA9,
SLC25A6P1, RPL41, ADK, CBX7, SOD1, LAPTM4A, CXCL9, PUM1
